Busulfan-3 mg/kg in Corn Oil-Rat-Bone marrow-3d
Rattus norvegicus, Enrichr library DrugMatrix

Set type: genes differentially expressed in rat or human cells and tissues after a compound
Resource: https://ntp.niehs.nih.gov/drugmatrix/

Up-regulated or higher (297):
Aanat, Abhd14b, Abtb2, Acyp1, Adam10, Adora1, Adra1b, Adra1d, Adra2b, Alpk3, Amfr, Anxa2, Apoa1, Araf, Arhgap8, Arpc1b, Asic3, Tat, Atp1a3, Atp5f1c, Atp5mc1, Atp5mf, Atp5po, Atp6v1c1, Atp7b,
Aven, Baat, Bach1, Banf1, Btf3, C1qa, C3, Ca2, Ca3, Canx, Capn15, Capn9, Ccng1, Ccni, Ccr5, Cct2, Cdkn1b, Chrna1, Chst10, Ciao2a, Cks2, Clta, Cndp1, Cnn2, Cotl1,
Coxfa4l3, Csgalnact2, Ctse, Cuedc2, Cxhxorf38, Cyp1a1, Cyp1b1, Dao, Dapk1, Ddx27, Ddx39a, Dhrs1, Dohh, Dpf1, Dusp14, Dusp2, Edf1, Eef1b2, Eef1g, Eif3a, Eif3g, Eif3h, Eif4g2, Elovl1, Emc6,
Ewsr1, Faap24, Fam111a, Fam117a, Farsb, Fkbp5, Foxa3, Gabarap, Gatad2b, Gch1, Gda, Gdf15, Gfra3, Gldc, Glod5, Gorasp1, Gphn, Grik5, Grm7, Grpr, Gss, Gsta2, H2az2, Haao, Hal,
Hemgn, Hgs, Hirip3, Hmbs, Hmga2, Hmgb1, Hnrnpu, Hpn, Hrg, Hrk, Hspa5, Hypk, Ibsp, Ikzf5, Il2rb, Inhbe, Isca2, Jun, Katnbl1, Kcna2, Kcnj5, Kcnt1, Khk, Klhl24, Kmt2b,
Kti12, Lage3, Lamtor2, Laptm5, Lcp1, Lgals1, Lgals3, Limd2, Llph-ps1, LOC120102456, Lrba, Lrg1, Lsm3, Luc7l2, Ly6g6c, Lyz2, Mag, Manf, Map2k5, Mcpt1, Med1, Mgat3, Mgst1, Mif, Mmgt2,
Mmp14, Morc3, Mov10, Mrpl43, Mrps35, Mrps5, Mtor, Musk, Nap1l1, Nap1l4, Ncoa3, Ndufa3, Ndufb7, Ndufs2, Ndufs6, Net1, Nipsnap1, Nlgn2, Nme1, Nop10, Nptxr, Nrbp1, Nudc, Nudt3, Or7a38e,
Orm1, Otud3, P2rx2, P2rx7, Pabir1, Papss1, Pcmtd2, Pcsk7, Pcyt1a, Pecr, Pgap6, Pglyrp1, Pianp, Pip5k1c, Pitpnm1, Pkd2, Pklr, Plat, Pld2, Polr2c, Popdc2, Ppm1f, Ppp1ca, Ppp4r3a, Prdx1,
Prelid1, Prf1, Prpsap2, Prr13, Psenen, Psma2, Psmb4, Psmb9, Psmc1, Psmd4, Pth2r, Ptpa, Ptpn18, Ptprn2, Pts, Rai14, Ran, Rapsn, Rasgrp2, Rbm3, RGD1561181, Rgr, Rhoc, Rit2, Rnase3,
Rnps1, Rpl13a, Rpl29, Rpl32, Rpl35a, Rpl6, Rps10, Rps11, Rps17, Rps20, Rps3a, Rps5, Rps7-ps20, Rps8, Rrm1, S100a10, S100a9, S100b, Sap18, Sars1, Scn4a, Septin2, Serpina3m, Serpini2, Sert1,
Sf3a3, Slc14a1, Slc14a2, Slc25a3, Slc6a11, Slc6a18, Slc7a7, Slk, Slpi, Smad5, Smco4, Sms, Snrnp200, Snrpb, Snw1, Son, Sqor, Ssb, Stmp1, Suox, Tacc3, Tacr1, Tcf19, Thpol1, Tle5,
Tmcc2, Tmem86a, Tnf, Tnfrsf8, Tnfsf12, Tp53, Tpsb2, Tpt1, Trak2, Trpv2, Tuba1b, Uqcrc2, Uqcrh, Vcam1, Vipr1, Vom2r40, Vps51, Ybx1, Ybx3, Ywhag, Zfp638, Zfp787

Down-regulated or lower (303):
Cd63 HIAT1 Usp33 Traf3ip3 Psma5 Alas2 Lsm14a Cfl1 Nploc4 Minpp1 Atp5mc3 Cdk1 Tmed9 Rb1 Ccna2 Pan3 Arhgap45 Vps25 Timm13 Usp5 Tfrc Atosb Ifit1 Fam76a Fth1
Ppp1cb Arf5 Mmp9 Ctnnbl1 P4hb Fbxo11 Kel Mkrn1 Ankrd13c Lig4 Col1a1 Anxa1 Dpp7 Marchf6 Rps6 Skap2 Cul3 Fbxw5 Rsl1d1 Tor1aip1 Pnp Furin Hmgb2 Trim5 Cnot8
Npm1 Tmpo Top1 Zdhhc16 Hspe1 Smpd1 S100a4 Clk4 Actl6a Arhgdib Urod Cept1 Mrpl28 Dhrs11 Chkb Wdr1 Ctsz Selenop Rps19 Uhrf2 Csde1 Sirt7 Ctbp1 Nkg7 Abtb1
Fbxo7 LOC366772 Rpl10a Srd5a3 Rps15 Ppp2r1b Eri1 Srsf5 Mta2 Slu7 Plac8 Strip1 Cd36 Hk1 Rpl23 Kifc1 Tubb4b Copa Rab24 Rnpep Unc93b1 Lsp1 Rassf5 Bnip3l Maf1
Rpl10 Rere Fcnb Cbfb Lcn2 Wbp2 Alad Stt3b Resf1 Atp6ap2 Ptpn6 Cnot10 Ypel4 Tram1 Tpm4 Ywhah Itm2c Nedd4l Prc1 Nup210 Rmi1 Glcci1 Stk10 Ube2b Tspan3
Dstn Eif5 Vim Nxt1 Tubb5 B3GNT1 Stk38 Tmem14c Ap1s2 Use1 Baz1a Swi5 Ctsd Dek Rack1 Flna Itgb1bp1 H2ax Isca1 Phb2 Psmb7 Cggbp1 Hck Uckl1 Sf3b2
Gars1 Ubl4a Ldhal1 Prdx2 Serbp1 Kntc1 Ostf1 Grk2 Ghdc Xpo1 Cnpy3 Smarcc1 Hmgn3 Rbm8a Cdkn2c Ldha Gadd45a Pcolce Cops4 Fhl1 Tbca Wipf1 Rsad2 Xpo7 Tcp1
Cd37 Msl1 Hipk1 Gmfg Myh9 Gstp1 Il16 Pacc1 Cnppd1 Snrpel1 Hnrnpa1 Rbm39 Rnf10 Arl5c Slc16a1 Pitpnb Ncaph2 Lig1 Nop53 Msl2 Ankrd10 Pgk1 Rbm10 Tyrobp Hp
Nedd8 Eif2s1 Apeh Stradb Serp1 Ccdc47 Ucp2 Ahcy Cenpt Polr2g Anp32e Prph Prg2 Acp5 Mknk1 Hnrnpk Ap2m1 Tprg1l Serf2 Sec22b H1f0 Hprt1 Pdia3 Sptbn1 Uso1
Igfbp5 Alox15 Macroh2a1 Cs Pik3cd Ints14 Vdac2 Fcna Cpeb4 Dnmt1 Il2rg Sparc Rnasel Abi1 Cnot9 Ppp1cc Tmem50a Rbis Mtarc2 Emc10 Fem1b Slc38a2 Cox18 Txnip Csrp1
Cdc25b Tmed7 Cxxc5 Arap1 Cnp Atp5mc2 Srgn Arl6ip5 Sdcbp Dennd5a Rpsa Calm2 Lbr Hspa8 Eif4e Adprs RGD1564906 Fads1 Cmpk1 Gusb Rpl12 Tln1 Rbbp7 Trim28 Rhog
Stmn1 Incenp Tmed2 Bsdc1 Psmc2 Ip6k1 Tagln2 Golga7 Nfe2 Psmb3 Snx3 Kmt5c Hp1bp3 Marf1 Pgam1 Stag1 Hnrnpm Cox7b Cdc42 Uba2 Tbce Ctcf Selenow Zfp36l2 LOC685548
Psma6 Babam2 Selenof
